Gene set: Skepinone-L
Species: Homo sapiens
Database: Enrichr library LINCS L1000 Chem Pert Consensus Sigs
Set type: genes differentially expressed after treatment with a drug or compound
Resource: https://maayanlab.cloud/sigcom-lincs/#/Download

Up-regulated or higher (247):
ABCA8 ABLIM1 ACKR3 ACOT9 ADGRG6 ADIPOQ ADIRF ADRB2 AHNAK AHNAK2 AK4 ALCAM AMOTL2 AQP1 AQP3 ARHGAP29 ASH2L ASPN ASRGL1 ATG2A ATP2B4 AXL BAD BARD1 BBOX1
BDH2 BHLHE41 BST2 C9 CA2 CALML5 CASP1 CASP10 CCN2 CD36 CD93 CFD CFH CGA CHD1L CILP CLEC2B CLGN CLTB COL18A1 COL3A1 COMP CPS1 CRIP2 CTSV
CXCL12 CXCL14 DAPK1 DDB2 DDHD2 DEFB1 DIDO1 DNMT3B DSC1 DUSP7 ECI2 EIF5A ELK3 EMP3 EMX2 ERBB4 ESR1 ESYT1 F2RL1 FABP4 FAM13B FBLN2 FBLN5 FCHO1 FERMT2
FHOD3 FLG FLNB FLNC FSTL1 FZD10 G0S2 GAL GAS6 GBA3 GBE1 GIT1 GLDC GLS GOLGA8H GPSM2 GRAMD1C GRAMD2B HAL HAMP HCLS1 HERC5 HLX HMG20B HOXC6
HSD11B1 HSD17B6 ID4 IFI27 IFIT1 IFRD2 IGF1R IL6R IMPA1 IMPA2 INSIG2 ISG15 ISOC1 ITGA6 ITGB2 ITGBL1 JAG2 KIF14 KIF20A KLF10 KLF2 KLK8 LAMA5 LAMB3 LGALS1
LIMK2 LOX LPCAT1 LPL LSM5 LTBP2 LYPD1 MATN2 MDFIC MEOX1 MFAP2 MFAP5 MGLL MICB MPDZ MT1E MT1F MT1G MT1H MT1HL1 MT1M MT1X MTCH1 MX1 MYLK
NAT1 NAV2 NEFH NINJ2 NNMT NOTCH2NLA NPR1 NR3C1 NRIP3 NSG1 NUDT15 NUP107 NXT2 OXTR P4HA1 PBX3 PCK1 PDCD4 PDGFA PDGFRL PDLIM2 PER3 PIK3CD PIM1 PLAC8
POGLUT2 PPP1R13B PPP1R14B PPP2R1B PRKCI PROCR PSAT1 PTGER4 PTGIS PUF60 PXDC1 RALGAPA1 RAPGEF2 RASIP1 RBP1 REC8 REEP1 REV1 RSAD2 RUNX1 SCGB2A2 SCRIB SCUBE2 SDC1 SELPLG
SEMA3F SFXN3 SHCBP1 SLC25A24 SLC29A1 SLC43A3 SLC4A4 SLC9A6 SLIT2 SMC1A SNRK SNRPF SNX7 SOAT1 SORBS3 SOWAHC SOX17 SP110 SPAG16 SPIN1 SST STOM SYBU TAGLN2 TARDBP
TFF3 THBD THBS1 TMEM131 TMEM45A TMSB15A TNFAIP8 TNFSF10 TRIM22 TRIM36 TSPAN12 TSPO TSPYL5 TUFT1 TXNDC9 TYRP1 UGT2B15 USP7 VNN1 WSB1 XAF1 YTHDF1

Down-regulated or lower (246):
CNR1, PEX6, KRT13, KLHL41, NPY, ACTN2, CST1, DYNLT3, PGBD5, CIAPIN1, DCBLD2, DHRS7, ADCY1, IDO1, STN1, LGALS3, HIRA, TMEM230, SERPINF1, GPRC5A, G6PD, NQO1, MMP12, STUB1, ROBO1,
FUCA1, PLXNB2, COL15A1, PLEKHO1, DNAJB9, CEACAM6, SERPINB1, HBD, KCNJ2, MAP7, HACD1, FN1, ST3GAL5, CNPY3, CXCL13, PARM1, TENT5A, PCNA, TNNC2, PIP5K1B, ABCC3, IVNS1ABP, CD19, GJA1, IGFBP4,
CHPT1, PRNP, DNAJC12, NAMPT, CA11, LMO4, COCH, SERINC5, MAGEA6, DNAJC6, COL6A2, MAGEA3, CD72, COLGALT2, SGCE, PITX1, LCN2, MLPH, QPCT, RBM47, NR0B1, AKR1B10, E2F2, MGP, SPIB,
TBX3, STAM, S100A9, CLDN7, AGR2, TCL1A, SFRP1, FOXG1, SERPINA1, EPS8, MYBPC2, VPREB3, DMBT1, LGALS3BP, KCNK3, RGS17, RARRES1, CST7, RPS5, CCNB1, CTSE, CLEC5A, ENPP2, TBX2, FCGR2A,
SYT1, GABRA5, GABRP, IDI1, KYNU, WNT5A, ASNS, SVIL, PMP22, CST4, DDIT4, DPM3, CYP1B1, CDH19, GLUL, MARCKSL1, INSM1, TSPAN13, ALDH1A1, TREM1, TRIB2, CDH17, PGD, PTPN22, HMGB2,
CPA3, SLC26A2, NLGN4X, RAB25, CXCL8, MUC5B, S100A8, STC1, EIF1AY, PDE4DIP, TTN, EIF3H, GNAS, XYLT1, IGFBP2, S100P, STAP1, SIRT3, ALOX5, EPHX1, FPR1, RGS13, KRT19, MOXD1, HMGCR,
MB, KDM5D, RNF128, FXYD3, RAB5C, RHOBTB3, PCSK1, EIF3L, LTF, PKIG, PHLDA2, RELB, MAGEA12, IL17RB, PHLDA1, LYZ, P2RX5, TIMM9, CD79A, BANK1, IPO13, C5AR1, CLEC7A, GRIA2, SLC24A3,
SERPINA3, TCAF1, KRT81, MAVS, DKK1, NMRK1, PAX5, ANKRD10, TCN1, ATP2A1, SLC6A14, PDE8B, ATP2A2, TPCN1, RRM2, SOBP, PEG10, TXNL4B, CXCL10, LGALS4, GALNT14, SLC2A3, ASCC2, ARNT2, TMEM158,
STATH, CPB1, COG7, TSC22D1, S100A12, IL1RN, CHGB, TSPAN8, TPD52L1, ACO2, LHPP, SSR4, CKM, ALDH3A1, MAMLD1, SPRR3, VEGFA, TESC, CEMIP, CEACAM5, GNLY, YME1L1, RAD23B, CD22, SQSTM1,
FABP7, LEF1, COL6A1, HSPA6, KLRK1, CHI3L2, LXN, RPS26, PPP1R16B, MYL1, PCDH9, MYL2, TGM3, LAMB1, NEBL, GZMB, MID1, CRISP3, DMPK, CXCL5, MS4A1
